Organism: Homo sapiens
Source: Harmonizome dataset Tahoe Therapeutics Tahoe 100M Perturbation Atlas
Set type: drug perturbation
Association: gene-drug perturbation associations by differential expression of gene following drug perturbation
Measurement: gene expression by RNA-seq

Increased expression (100):
TMSB10, VIM, DOCK5, ACTG1, HSP90B1, ALCAM, KRT81, SIPA1L3, ZSWIM6, AUTS2, PITPNC1, PRKCA, POTEF, CD55, MAML3, SAMD4A, AKR1C2, EGFR, IGFBP4, HMGA2, TPT1, MCL1, MYO1E, TPM4, MACF1,
ABL2, FBXO11, LTBP4, GRB10, EFNA5, UACA, KCNMA1, LIMCH1, TEAD1, GFPT1, PLEC, HSP90AA1, ARIH1, THSD4, MAP1B, FLNA, LRRFIP1, ZMYND8, IQGAP1, S100A6, ALDH1A1, NRG1, RAB7A, S100A10, ERN1,
IGFBP1, AKAP13, TBC1D8, SHANK2, ZFHX3, CTBP2, HIVEP2, SQSTM1, AGAP1, PALLD, CCDC88A, CALU, JMJD1C, EXT1, FLNB, P4HB, TPM1, EHBP1, LMNA, FUS, CDH4, PPP1R15A, INTS6, TANC2, SPSB1,
RAB1A, MYO10, GNB1, ANKRD11, ASPH, ADM, USP47, ARL4C, HSPA9, NDRG1, ST6GAL2, SRGAP1, TNS1, PDLIM5, UBE2E2, HNRNPUL1, WSB1, AKAP9, RFFL, SETX, MED13L, YWHAB, RABGEF1, DUSP16, HERC4

Decreased expression (100):
- FTH1 (ferritin heavy chain 1)
- AKAP12 (A-kinase anchoring protein 12)
- GAPDH (glyceraldehyde-3-phosphate dehydrogenase)
- ARHGAP26 (Rho GTPase activating protein 26)
- SERPINE1 (serpin family E member 1)
- MT2A (metallothionein 2A)
- CYP24A1 (cytochrome P450 family 24 subfamily A member 1)
- FTL (ferritin light chain)
- FNDC3B (fibronectin type III domain containing 3B)
- RPS19 (ribosomal protein S19)
- HSP90AB1 (heat shock protein 90 alpha family class B member 1)
- KYNU (kynureninase)
- STAT1 (signal transducer and activator of transcription 1)
- RPS3 (ribosomal protein S3)
- RPL23 (ribosomal protein L23)
- NRIP1 (nuclear receptor interacting protein 1)
- RPS2 (ribosomal protein S2)
- PDE10A (phosphodiesterase 10A)
- RPL26 (ribosomal protein L26)
- STC1 (stanniocalcin 1)
- HIF1A (hypoxia inducible factor 1 subunit alpha)
- RPL12 (ribosomal protein L12)
- NCOA7 (nuclear receptor coactivator 7)
- TGM2 (transglutaminase 2)
- KLF7 (KLF transcription factor 7)
- VEZT (vezatin, adherens junctions transmembrane protein)
- RACK1 (receptor for activated C kinase 1)
- FGD6 (FYVE, RhoGEF and PH domain containing 6)
- NPM1 (nucleophosmin 1)
- RPS12 (ribosomal protein S12)
- NAP1L1 (nucleosome assembly protein 1 like 1)
- SPTBN1 (spectrin beta, non-erythrocytic 1)
- TXNRD1 (thioredoxin reductase 1)
- EEF2 (eukaryotic translation elongation factor 2)
- BMAL2 (basic helix-loop-helix ARNT like 2)
- RPL28 (ribosomal protein L28)
- RPL19 (ribosomal protein L19)
- BHLHE40 (basic helix-loop-helix family member e40)
- SOD2 (superoxide dismutase 2)
- LDHA (lactate dehydrogenase A)
- COXFA4L3 (cytochrome c oxidase associated subunit FA4L3)
- RPS5 (ribosomal protein S5)
- AOPEP (aminopeptidase O (putative))
- PLOD2 (procollagen-lysine,2-oxoglutarate 5-dioxygenase 2)
- EREG (epiregulin)
- DGKD (diacylglycerol kinase delta)
- RIGI (RNA sensor RIG-I)
- EIF4G2 (eukaryotic translation initiation factor 4 gamma 2)
- EEF1G (eukaryotic translation elongation factor 1 gamma)
- RPLP0 (ribosomal protein lateral stalk subunit P0)
- RPLP1 (ribosomal protein lateral stalk subunit P1)
- TDRD7 (tudor domain containing 7)
- OSMR (oncostatin M receptor)
- ITGA2 (integrin subunit alpha 2)
- ARL5B (ARF like GTPase 5B)
- RPL4 (ribosomal protein L4)
- DDX60L (DExD/H-box 60 like)
- ROBO1 (roundabout guidance receptor 1)
- MT1X (metallothionein 1X)
- LOC112694756 (uncharaterized LOC112694756)
- BIRC3 (baculoviral IAP repeat containing 3)
- CCL5 (C-C motif chemokine ligand 5)
- ANGPTL4 (angiopoietin like 4)
- RPS27 (ribosomal protein S27)
- NAMPT (nicotinamide phosphoribosyltransferase)
- KCTD9 (potassium channel tetramerization domain containing 9)
- ERO1A (endoplasmic reticulum oxidoreductase 1 alpha)
- AGFG1 (ArfGAP with FG repeats 1)
- KIAA1217 (KIAA1217)
- PARP14 (poly(ADP-ribose) polymerase family member 14)
- TOP2A (DNA topoisomerase II alpha)
- RPL31 (ribosomal protein L31)
- PDZD8 (PDZ domain containing 8)
- CDC42SE2 (CDC42 small effector 2)
- RAI14 (retinoic acid induced 14)
- NUP58 (nucleoporin 58)
- TFPI (tissue factor pathway inhibitor)
- HELZ (helicase with zinc finger)
- ZNF292 (zinc finger protein 292)
- ANKRD28 (ankyrin repeat domain 28)
- JAK1 (Janus kinase 1)
- RASA2 (RAS p21 protein activator 2)
- PDCD6IP (programmed cell death 6 interacting protein)
- DENND4C (DENN domain containing 4C)
- RIN2 (Ras and Rab interactor 2)
- MX1 (MX dynamin like GTPase 1)
- SLC6A6 (solute carrier family 6 member 6)
- KMT2C (lysine methyltransferase 2C)
- RPS17 (ribosomal protein S17)
- LDHB (lactate dehydrogenase B)
- PALM2AKAP2 (PALM2 and AKAP2 fusion)
- RAD21 (RAD21 cohesin complex component)
- GPRIN3 (GPRIN family member 3)
- TKT (transketolase)
- CEMIP (cell migration inducing hyaluronidase 1)
- USP3 (ubiquitin specific peptidase 3)
- PNPT1 (polyribonucleotide nucleotidyltransferase 1)
- UBA2 (ubiquitin like modifier activating enzyme 2)
- GPC6 (glypican 6)
- RBPJ (recombination signal binding protein for immunoglobulin kappa J region)

Gene list: S-Adenosyl-L-methionine (disulfate tosylate)_A549
S-Adenosyl-L-methionine (disulfate tosylate) perturbation in A549 cell line (Tahoe Therapeutics)
